LJP006 MCF10A 3H-PD-0325901-0.12
Homo sapiens, Enrichr library LINCS L1000 Chem Pert

Set type: genes differentially expressed after treatment with a drug or compound
Resource: https://clue.io/

Up-regulated or higher (39):
- RCAN2 (regulator of calcineurin 2)
- AKR1B10 (aldo-keto reductase family 1 member B10)
- BEX3 (brain expressed X-linked 3)
- UCHL1 (ubiquitin C-terminal hydrolase L1)
- ID2 (inhibitor of DNA binding 2)
- H1-2 (H1.2 linker histone, cluster member)
- SNAP25 (synaptosome associated protein 25)
- SPINK1 (serine peptidase inhibitor Kazal type 1)
- AKR1C3 (aldo-keto reductase family 1 member C3)
- SEMA6A (semaphorin 6A)
- GREM1 (gremlin 1, DAN family BMP antagonist)
- HSPA1A (heat shock protein family A (Hsp70) member 1A)
- C3 (complement C3)
- TSC22D3 (TSC22 domain family member 3)
- GSTM3 (glutathione S-transferase mu 3)
- GAS6 (growth arrest specific 6)
- DAPK1 (death associated protein kinase 1)
- EFHD1 (EF-hand domain family member D1)
- DNAJB1 (DnaJ heat shock protein family (Hsp40) member B1)
- CXCL5 (C-X-C motif chemokine ligand 5)
- RRAGD (Ras related GTP binding D)
- MTUS1 (microtubule associated scaffold protein 1)
- PAPSS2 (3'-phosphoadenosine 5'-phosphosulfate synthase 2)
- CRYAB (crystallin alpha B)
- ADH1B (alcohol dehydrogenase 1B (class I), beta polypeptide)
- HSPB8 (heat shock protein family B (small) member 8)
- CADM1 (cell adhesion molecule 1)
- PDLIM3 (PDZ and LIM domain 3)
- MFAP5 (microfibril associated protein 5)
- ENPP2 (ectonucleotide pyrophosphatase/phosphodiesterase 2)
- GATA3 (GATA binding protein 3)
- PEBP1 (phosphatidylethanolamine binding protein 1)
- GJA1 (gap junction protein alpha 1)
- GRB14 (growth factor receptor bound protein 14)
- TCF4 (transcription factor 4)
- ITM2A (integral membrane protein 2A)
- RGS2 (regulator of G protein signaling 2)
- INTS3 (integrator complex subunit 3)
- RPL37A (ribosomal protein L37a)

Down-regulated or lower (90):
- PTX3 (pentraxin 3)
- PDGFA (platelet derived growth factor subunit A)
- LOXL2 (lysyl oxidase like 2)
- ARHGEF2 (Rho/Rac guanine nucleotide exchange factor 2)
- BAG3 (BAG cochaperone 3)
- EPCAM (epithelial cell adhesion molecule)
- PHLDA2 (pleckstrin homology like domain family A member 2)
- AXL (AXL receptor tyrosine kinase)
- ALDH1A3 (aldehyde dehydrogenase 1 family member A3)
- MAGEA12 (MAGE family member A12)
- IFITM1 (interferon induced transmembrane protein 1)
- SH2B3 (SH2B adaptor protein 3)
- PITPNC1 (phosphatidylinositol transfer protein cytoplasmic 1)
- TSC22D1 (TSC22 domain family member 1)
- GDF15 (growth differentiation factor 15)
- FAM13A (family with sequence similarity 13 member A)
- TNFRSF12A (TNF receptor superfamily member 12A)
- MT1F (metallothionein 1F)
- PDP1 (pyruvate dehydrogenase phosphatase catalytic subunit 1)
- MT1H (metallothionein 1H)
- SDC4 (syndecan 4)
- DKK1 (dickkopf Wnt signaling pathway inhibitor 1)
- CD55 (CD55 molecule (Cromer blood group))
- SPP1 (secreted phosphoprotein 1)
- DUSP5 (dual specificity phosphatase 5)
- ZFP36L1 (ZFP36 like 1 zinc finger CCCH-type)
- NR2F2 (nuclear receptor subfamily 2 group F member 2)
- TMEM158 (transmembrane protein 158)
- MT1G (metallothionein 1G)
- ETV5 (ETS variant transcription factor 5)
- RGS10 (regulator of G protein signaling 10)
- HMGA2 (high mobility group AT-hook 2)
- EREG (epiregulin)
- DUSP6 (dual specificity phosphatase 6)
- GLIPR1 (GLI pathogenesis related 1)
- MAFF (MAF bZIP transcription factor F)
- MMP9 (matrix metallopeptidase 9)
- MT1E (metallothionein 1E)
- MT1HL1 (metallothionein 1H like 1)
- MAGEA6 (MAGE family member A6)
- SPRY2 (sprouty RTK signaling antagonist 2)
- SPRED2 (sprouty related EVH1 domain containing 2)
- SPRY4 (sprouty RTK signaling antagonist 4)
- IKZF1 (IKAROS family zinc finger 1)
- STX1A (syntaxin 1A)
- C2CD2 (C2 calcium dependent domain containing 2)
- MT2A (metallothionein 2A)
- EMP1 (epithelial membrane protein 1)
- BHLHE40 (basic helix-loop-helix family member e40)
- TRD (T cell receptor delta locus)
- HES1 (hes family bHLH transcription factor 1)
- NT5E (5'-nucleotidase ecto)
- HBE1 (hemoglobin subunit epsilon 1)
- RRAS2 (RAS related 2)
- MT1X (metallothionein 1X)
- EGR1 (early growth response 1)
- EPHA2 (EPH receptor A2)
- MAGEA3 (MAGE family member A3)
- APOD (apolipoprotein D)
- NTS (neurotensin)
- MYC (MYC proto-oncogene, bHLH transcription factor)
- CSRP1 (cysteine and glycine rich protein 1)
- FOSL1 (FOS like 1, AP-1 transcription factor subunit)
- MGLL (monoglyceride lipase)
- DUSP4 (dual specificity phosphatase 4)
- COTL1 (coactosin like F-actin binding protein 1)
- S100A12 (S100 calcium binding protein A12)
- STC1 (stanniocalcin 1)
- VAMP8 (vesicle associated membrane protein 8)
- IER3 (immediate early response 3)
- PLAUR (plasminogen activator, urokinase receptor)
- SMAD3 (SMAD family member 3)
- ACOX2 (acyl-CoA oxidase 2)
- EFHD2 (EF-hand domain family member D2)
- PHLDA1 (pleckstrin homology like domain family A member 1)
- IER2 (immediate early response 2)
- JADE2 (jade family PHD finger 2)
- ITFG1 (integrin alpha FG-GAP repeat containing 1)
- HBEGF (heparin binding EGF like growth factor)
- MS4A1 (membrane spanning 4-domains A1)
- SOX9 (SRY-box transcription factor 9)
- TGFA (transforming growth factor alpha)
- PRAME (PRAME nuclear receptor transcriptional regulator)
- EGR3 (early growth response 3)
- CTSH (cathepsin H)
- ADORA2B (adenosine A2b receptor)
- CEMIP (cell migration inducing hyaluronidase 1)
- SORL1 (sortilin related receptor 1)
- PHC2 (polyhomeotic homolog 2)
- FHL2 (four and a half LIM domains 2)
